# BRD-K64634304_Retinoic acid_SKMEL28_6.0_h_40.0_um

Organism: Homo sapiens
Source: Harmonizome dataset LINCS L1000 CMAP Signatures of Differentially Expressed Genes for Small Molecules
Set type: small molecule perturbation
Association: gene-small molecule associations by differential expression of gene following small molecule perturbation
Measurement: gene expression by L1000 assay

Increased expression (62):
1060P11.3 ABL1 AKR1C1 AKR1C2 AKR1C3 ALOX5AP ARNT2 BANK1 CAST CD40 CDC50B COL4A1 COLEC12 CPE CRABP1 CRABP2 CXCL5 CYBB CYP4B1 DLK1 DOK5 DPYSL3 ELANE EPAS1 FGFR2
GASK1B GNLY HBB HLA-DQA1 HMOX1 HYOU1 IKZF1 IL1R1 IPO13 KRT19 LOC100272216 MAN1A1 MMP2 MT1M NCAPD2 NFATC3 PCSK1 PDE10A PTGS1 PXDN RGS5 SERPINA1 SHC1 SLC7A7 SLCO3A1
SPOCK1 TBX3 TENT4A TGFBI TLR4 TMEM158 TNFRSF21 TPD52 XIST ZHX2 ZNF117 ZNF586

Decreased expression (71):
FAM216A, SLC47A1, ECM1, PAN2, NUDT4, HPRT1, NRN1, MET, MBP, C7, SORBS1, PTER, LZTFL1, SATB1, GATM, PXMP2, TGFBR2, BST2, DDX3Y, CCNF, MATN2, FOLR1, PLP1, NPY1R, PSIP1,
LPL, TSPAN3, DUSP10, AK1, CD59, DUSP6, RPIA, GLDC, RPS11, TCFL5, HPGD, ID4, CCN3, AREG, NUCKS1, TCN1, FXYD2, CITED2, SLPI, DUSP2, LGALS3, HLF, GGH, FXYD5, TFAP2A,
PRKCH, TNC, SOX4, GRB14, RGS1, NFIB, CLEC11A, MCOLN1, CTSH, FABP7, CHCHD7, DAPK1, RPL38, HLTF, AGT, PTN, ADCY1, KDELR3, DEFB1, ASAH1, SLC27A2
